CPC006 MDST8 6H-15-deoxy-?12,14-prostaglandin j2-10.0
Homo sapiens, Enrichr library LINCS L1000 Chem Pert

Set type: genes differentially expressed after treatment with a drug or compound
Resource: https://clue.io/

Up-regulated or higher (56):
ABCC3, ALDOB, AMZ2, ANK1, AP3D1, ASRGL1, B3GALT1, BNC2, BTF3P11, CAMSAP1, CAT, CCDC25, CD44, CDC42EP1, CEP97, CLEC16A, CNMD, COX16, CRCP, CYP3A4, DECR2, DICER1, DSP, EHD1, GDI2,
GLRX, GRK6, HCG4B, HEATR1, ISG20, KDM6A, KLK10, KLK2, KRT33A, KRTAP9-9, KSR1, LMF2, LOXL1, MYLK, NCKAP1, NR0B2, NTS, PLSCR2, PPCDC, PTK2B, RAB11B, RIMS2, RRP1B, SLC1A4, SLC27A3,
SLC29A1, SPINK2, SRC, TAFAZZIN, TIMELESS, TIMM9

Down-regulated or lower (77):
AAGAB, ABHD6, ABR, ADAM28, AHCYL2, ALDOB, ALG12, ALOX5AP, ANO10, AP2S1, API5, ATP11B, BABAM2, C11orf71, C2orf72, CAPNS1, CAPRIN1, CCDC181, CCDC33, CCDC40, CEP68, CEP85, CFAP68, CHL1, CLCN4,
CLCNKB, CSH1, CTSB, CTSE, CUL4B, DAPK1, DCP1A, DCPS, DDX19A, DENND3, EID1, FFAR2, FGFR2, FOXD2, FOXG1, GFPT1, GOLGB1, H2BC8, HBS1L, HCN2, HDC, HEBP1, HLF, HLTF, HTR3A,
HTR5A, HUS1, IDS, ITIH4, KPNA1, LGI1, LILRB3, LOC100508797, LOC339290, MAPKBP1, NALF2, PDE4DIP, PRCP, RAB11FIP2, RADX, ST8SIA3, TANC2, TBC1D31, ZNF839, ZNF84, ZNF93, ZNHIT1, ZNRF4, ZP2, ZPBP,
ZRSR2, ZSCAN12
